Organism: Homo sapiens
Source: Harmonizome dataset Tahoe Therapeutics Tahoe 100M Perturbation Atlas
Set type: drug perturbation
Association: gene-drug perturbation associations by differential expression of gene following drug perturbation
Measurement: gene expression by RNA-seq

Increased expression (100):
NFATC2, CD44, APLP2, EZR, MBNL2, B2M, SIK3, ESYT2, LRRFIP1, ANXA1, IFIT3, ANKRD28, TXNIP, GOLGB1, IFIT2, RFX2, LMO7, EMP1, TPM3, JMJD1C, FTH1, RPS2, CLU, YBX3, FAM107B,
DIAPH1, RFX3, CYSTM1, DSCAM, SAMD9, MT2A, PIBF1, DSTN, MT1E, KTN1, SGMS2, MBNL1, IL1RAPL1, MEF2A, PDIA3, ARRDC3, FOS, TMEM67, ETS2, N4BP2L2, SIK2, MYOF, NUCKS1, ANKRD33B, VMP1,
SPAG9, SMAD3, PPP1R15A, NRG1, CAMK2D, NCEH1, TMOD3, MX1, RUNX1, FOSB, NCOR2, FOXO1, TOM1L2, MLF1, SEPTIN9, IRS2, SPTBN1, SYNE2, TXNRD1, GNAI3, NPM1, KDM4C, ERRFI1, ANKRD12, MYADM,
CRY1, SON, YWHAZ, SLC12A2, EIF2AK2, FAT1, WEE1, IGFBP6, ANO6, SUPT16H, FTL, ATP2B1, EGR1, ITCH, SLK, SIRT1, ADAM17, ARHGAP21, WHRN, REV3L, CEMIP, SEMA4A, HSPA8, IFITM3, RAPGEF2

Decreased expression (100):
TIMP3, CD55, FLNB, SLC35F3, MTSS1, HSPA5, ABI3BP, SULF1, ST3GAL6, BCAR3, KCNMA1, PODXL, PTMA, NDRG1, TPT1, ANO1, DPYD, FUT8, TMSB10, HSPG2, STC1, PHLDB2, NRIP1, ADAMTS16, CALB1,
LDHA, THBD, PSD3, RAI14, MACF1, IGF2, GRB10, RPS21, PRSS23, CAPN2, INTS6, RPS3, ANKRD11, ADAMTS6, CAP1, GNAS, NAV2, LAMC2, SCD, NAP1L1, DOCK4, CDH11, ZEB1, PDLIM5, ITGA2,
RPL26, FSCN1, TRIO, SMYD3, FNIP1, CSMD2, PLS3, AHNAK, CDK13, C4BPB, CALU, BRIP1, BZW1, BMAL2, ARL6IP1, HERC4, PLEC, IMMP2L, DSG2, MAP4K4, EGFR, TM4SF1, MBOAT2, CDK6, IARS1,
DOCK5, H1-0, MECOM, PALM2AKAP2, OSBPL6, CLIC4, AOPEP, THSD4, CELF1, HLA-E, PTBP3, RPL35A, UBE2E2, RPS13, ITGB4, RPL30, ATP1B3, ASAP2, DDX17, KDM3A, ATP1B1, TUBB4B, RPS27A, GNB1, HMGA1

Set: MK-8353_Hs 766T
MK-8353 perturbation in Hs 766T cell line (Tahoe Therapeutics)
